# LJP009 PC3 24H-GSK1059615-10

Organism: Homo sapiens
Source: Enrichr library LINCS L1000 Chem Pert
Set type: genes differentially expressed after treatment with a drug or compound
Resource: https://clue.io/

Up-regulated or higher (46):
TLR4, CADM1, PODXL, BST2, UBE2S, CHIC2, LAPTM4B, PMP22, KPNA2, TAX1BP3, KAZN, DLC1, AXL, HACD1, FGFR2, KRT18, SFPQ, SERPINA5, IRS2, PLK1, ADGRA3, LAMP1, SLC75A1, DNAJB6, LAPTM5,
RELB, IFI44L, RNASET2, THBS1, MT1F, WFDC1, STAR, GAL, MT1E, HSPA8, AURKA, KRT14, SLC7A5, CBS, EIF1AY, DDX3Y, MX1, DSP, RRS1, HERC6, GAS6

Down-regulated or lower (84):
ADH1B, ADM, AK4, AKR1C1, AKR1C2, AKR1C3, AKR7A2, ALDH1A3, ANK3, ATP2A3, ATXN1, AZGP1, BCHE, C6orf62, CAMK2N1, CD44, CD58, CDK1, CEACAM5, CHI3L1, COL1A2, COLEC12, CPE, CREB1, CTSO,
CYB5A, CYP1B1, DPYD, DUSP6, EGFR, ETV1, F5, FIS1, G0S2, GALNT6, GATM, GPRASP1, GSPT2, GUCY1A1, GUCY1B1, H4C3, HNMT, IDH2, IGFBP2, IPO13, MAGED1, MAGEH1, MCM6, MDFIC, MTMR11,
NDRG2, PPP1R3C, PRKCH, QPCT, RBM47, RBP1, REEP1, RGL1, RGS17, RGS5, RHOBTB3, RNASE4, S100A9, SEL1L3, SEMA3C, SLC15A2, SLC2A10, SMARCA1, SMC1A, STAG2, STEAP1, TBC1D9, TFAP2B, TMEM45A, TMSB15A,
TNFRSF21, TOMM70, TOP2A, TOPBP1, TSPAN8, UBE2A, UBE2C, WEE1, ZNF395
